# BRD-K54606188_(+)-JQ1_A375_24_h_0.04_um

Organism: Homo sapiens
Source: Harmonizome dataset LINCS L1000 CMAP Signatures of Differentially Expressed Genes for Small Molecules
Set type: small molecule perturbation
Association: gene-small molecule associations by differential expression of gene following small molecule perturbation
Measurement: gene expression by L1000 assay

Increased expression (62):
1060P11.3, ADAM9, ADIRF, AHNAK2, ALDH2, AMIGO2, ANOS1, ATF3, BIK, BNIP3, CALM1, CAPG, CCDC85B, CCDC92, CD24, CD81, CD9, CDH1, CH25H, CPA3, CTH, CTSK, DDX3Y, DNAJC6, DUSP10,
EFNB2, EIF1AY, EPHA3, EPHX1, ETS2, G6PD, GALNT3, GREM1, H1-2, H2AC6, H2BC12, H2BC12L, H2BC5, HBEGF, JAG1, LBH, NR4A2, NR4A3, ODC1, RGCC, RPS4Y1, RUBCNL, SERPINB1, SIK1, SLC19A2,
SQSTM1, SST, TCIM, THBD, TLE1, TM7SF2, TRIB2, TUBA1A, UBXN4, VEZF1, VSNL1, WDTC1

Decreased expression (69):
ACTG2 ALDH1A3 ANXA10 APOD CCL5 CD52 CLEC2B CRELD2 CYB561 FHL1 GALNT12 GRIA2 GYPC HLA-DPB1 HLA-DQB1 HMGCS2 HOXB7 HOXC6 HPGD HSD17B11 HSPB1 IFITM1 IFITM2 IFITM3 IGF2BP3
IL17RB IL2RB IQGAP2 JADE2 KCND3 KRT14 KRT17 KRT5 LGALS2 LGALS3BP MEIS2 MOK MPPED2 MRPL12 MRPL19 NID1 NRN1 PCOLCE PCP4 PDIA3 POLE2 PPP1R1A PRAME PSMB8 PSPH
RNF128 SCGB1D2 SDF2L1 SEL1L3 SERPINB2 SLC1A1 SLPI SOX11 SPR STC2 TCAF1 TFAP2B TFPI2 TPM1 TSPAN4 TUSC3 VDAC1 XIST ZIC1
